# drofenine

Organism: Homo sapiens
Source: DSigDB
Evidence: expression signature from Connectivity Map microarrays

Down in HL60 cells (11):
ABO, DMP1, IFT74, NF2, POLH, PRB1, PTGER3, SIX3, SPAG8, SSX1, ZNF440

Up in MCF7 cells (13):
EGR1, AKIP1, OASL, ATF3, DDIT4, PMAIP1, IFIT1, NUAK2, MAFF, TNFAIP3, RIGI, IRF9, OAS1

Down in PC3 cells (2):
- DSC2 (desmocollin 2)
- PIP5K1A (phosphatidylinositol-4-phosphate 5-kinase type 1 alpha)

Up in PC3 cells (1):
C1orf116
